Organism: Homo sapiens
Source: ChEA3 benchmark signatures
Content: genes that go up after a single transcription factor is knocked out, knocked down or overexpressed (GEO study)

Genes (310):
RPL7L1, CAVIN1, NOTCH1, RNF38, ARG2, SURF4, IREB2, MYCT1, KAT2A, POGK, YWHAZ, MED10, PPP2R1A, NUP37, SPIN1, EIF2A, OGA, GABPB2, NBPF9, ELF1, MON2, GPR162, ZNF326, PERP, UBXN2A,
RAB13, ARF2P, ALDH18A1, NECTIN3, KDM3B, TMEM230, SLC18B1, FANCL, CADM1, SLC38A1, MTUS2, EID2, SVIL, ZDHHC16, OLFML1, UCA1, RNU4ATAC, LIN28B, DKK3, CDK7, USP49, ARL6IP5, PPP2R5E, LPAR1, TP63,
ZNF750, ACTG1, ISL1, RNA28S5, MRPL36, FAM50A, PLOD1, EXPH5, MCMDC2, ITGB5, ESYT1, CETN2, LRP2, PDE4C, TIMP1, EMILIN2, AIDA, HSPA1B, UBAC1, NFAT5, RHOG, AMD1, DPYSL2, ABR, IGF2,
LBR, ANKS1A, ABI1, BCL6, LYRM1, PI4KB, SLC2A6, E2F4, TAOK1, PCDH18, LRRCC1, XPO7, CLCN7, FLRT3, SLC44A1, TSPAN5, HSBP1, TMOD1, CDK19, DUSP3, ATP6AP2, PGRMC1, MORF4L2, ERBB2, FJX1,
TOMM34, FAM107B, LILRB3, SLC35B1, BEX2, LAYN, RAB25, GPAT3, CCNB2, RBM42, USP39, UGGT1, REPIN1, FBXW7, RBM27, MBNL3, MFAP3, CD81, UBTD2, ARRDC3, FEN1, AMY1C, TTK, PLAAT3, ANAPC4,
DNAJA1, FARSB, FBXO8, AMOT, SUCLG1, PRDX6, CREB3L2, UGCG, HSPA1A, TOB1, HNRNPA3, STK24, SNRPD3, MRPS6, CXXC5, ITPRIPL2, LAPTM4B, IL17RD, SLC25A22, MDH1, CRIM1, CCDC28A, SPRED2, ZNF674, SLC37A4,
ATP1B3, AAK1, PARD6B, CALD1, BPNT2, MAT2B, NXN, RSPRY1, TUBB2B, STRIP2, RBM12B, MTERF1, TRABD, TIMCC, GOLGA6L6, NBPF10, TGFBRAP1, SHMT2, DNAJB6, CNDP2, TMBIM6, SLC49A4, BLCAP, PDXDC1, COLEC12,
CPVL, RBM25, MXD4, GAS1, PPM1H, AKR1B1, NUCKS1, RHBDF1, ZC2HC1A, NEK6, TECR, FKTN, PNPLA6, CDH24, PLIN5, DNMT1, SBDS, CSRNP1, TMEM98, SLC6A12, INPP1, DDX17, CFL1, DNAJC28, PKIB,
LRP10, LDLR, DHCR7, ARHGAP1, BEGAIN, CACNB3, SLC4A5, RFX7, SPINT2, MED29, TAGLN, IL6, DCUN1D3, AMY1B, TCEAL4, GNPDA1, MIR586, FOXO4, ARID4B, SPATS2L, FLOT2, CYSTM1, TPM4, ACSL3, PLSCR3,
TNPO1, TAF15, IL10, FERMT1, AGAP1, MKLN1, LMAN2L, MFGE8, ZBTB10, SWAP70, TMCO1, TMTC3, TNS3, HNRNPK, ANAPC1, HSD3B1, DAZAP2, HSPB8, SERPINE2, PHGDH, OR52H1, RAB17, XPOT, STX3, MUC15,
STRADB, BMP7, HTRA1, RNA18S5, ZNF362, SNX3, CCDC92, CLEC2D, RPL5, CBX5, ARF4, ZNF486, NMD3, TOP2A, GPRASP3, MTARC1, AKR1D1, CAP2, FCHSD2, NIPAL1, ANKRD36B, M6PR, ZBTB42, FNIP1, PRSS8,
PTOV1, BRAT1, BNIP2, NNMT, PAM, SNURF, UBA6, ATP6V1E1, TENM3, GTF2IP1, SNORD3A, KLF15, SLC16A10, CTDSPL, RNMT, RMI2, LCP1, NFKBIA, CCDC137, PEA15, SNORD13, CD2AP, SPTBN1, CAB39L, SYPL1,
PIAS1, CUEDC1, SNRPN, AP1M1, TUBB4B, FNTA, MYPOP, TPD52L1, DSE, SERP1

Experiment: ZNF658 KD HUMAN GSE59385 CREEDSID GENE 2924 UP
